Organism: Homo sapiens
Source: Harmonizome dataset CM4AI KOLF21J CRISPRi Gene Perturbation Atlas
Set type: gene perturbation
Association: gene-gene perturbation associations by differential expression of gene A following perturbation of gene B
Measurement: gene expression by RNA-seq

Increased expression (236):
SIX6, PI16, MC4R, SPINK4, SLC16A11, CD163, SSTR1, NCF1, UPB1, SIRPB2, MS4A4A, FAM167A, HLX, FOXQ1, RNF17, BTAF1, CD6, INHBB, SOX1, UCN, FGD2, PDZD9, ELSPBP1, KCNJ9, MMP20,
ATOH8, CORO6, GSTT2, CTAG2, OR5A1, NPR3, CHTF8, PSD2, MUC20, S100A5, KCNJ1, SULT1A4, ALPK2, STRA8, SFTPB, MS4A15, CD68, FABP12, NEUROG3, CD34, LRTM3, HAO1, MT4, GBP7, ZNF726,
SPRR2E, CEACAM8, SLC2A2, ACSL6, C10orf53, TMEM271, RNF227, SPMAP1, SPMIP1, TEKTL1, FAM240C, LY6S-AS1, MYMK, H2AC1, GARIN5B, ERFE, GPR37L1, KHDC1L, C15orf62, MAP1LC3C, PVRIG, RAET1G, USH1G, MEP1A, P2RY6,
NRN1, WEE2, FER1L6, NHLRC1, ZNF257, LRRN4CL, LTB, WNT9B, OOSP1, OPN5, C9, SAA4, TSPO2, C1QTNF8, SIX2, PITX2, ZP2, LRRC15, SLITRK1, ITGBL1, PCDH12, MAGEA2B, MT1A, PPFIBP1, KCNK4,
OR56B4, CHI3L2, PIK3R6, PTCRA, SLC51B, TPPP2, B4GALNT1, DMRTC2, ALOX5AP, ADGRF4, SLC7A4, ZNHIT1, CASS4, CYBB, BOLL, ZNF337, FAM47C, HS3ST6, SST, PTGDS, HGFAC, STMND1, ALAS2, POU3F2, P2RX2,
GP1BB, PABPN1L, EPO, FCAR, GPR62, SLC38A8, PPBP, IL33, CDCP2, C11orf42, WFDC8, HPX, ETV3L, KCNK15, SPATA3, OR4M2, MYOZ2, MAP1A, RIIAD1, NPBWR1, POU2AF1, SPINT4, IFITM10, DUOX2, ITGAX,
FATE1, ISL1, IFNE, ARR3, EHF, THEM5, SPNS3, PADI6, IL19, ERVV-2, USPL1, IFNK, ACP7, FAM221A, PDE1B, PRDM1, CFAP52, NUDT10, ANKRD37, TTLL4, LMLN, CADM4, RAP1GDS1, ATXN7, PDGFRA,
ROBO1, COA7, NSMAF, CDK6, BST2, SH3GL2, CHODL, SLC20A2, SERPINF1, BDKRB2, ST18, ST8SIA3, ZNF467, SPOPL, ORMDL2, KCNJ2, KCNIP3, ITGAL, RARRES2, KLHL10, ZNF721, CREB1, SMIM43, COG4, IZUMO4,
LPCAT3, TTPAL, TSPOAP1, TRIB1, FKTN, ZNF343, CLEC2D, GALC, SLC25A28, DYRK1A, APOO, POPDC3, B3GAT2, CPQ, RASA2, TUT1, PPP2R2D, RAB17, WNK2, VCF1, LRRC59, MFGE8, NEDD9, TMC5, RASSF3,
PKD1L2, FAM133A, RBM33, SMTNL2, EBLN2, ANGPT2, KNOP1, ZNF23, ZNF747, REEP4, PIAS1

Decreased expression (138):
- MEIKIN (meiotic kinetochore factor)
- CCR9 (C-C motif chemokine receptor 9)
- FOXN4 (forkhead box N4)
- DCDC2 (doublecortin domain containing 2)
- CCNB3 (cyclin B3)
- SLCO1C1 (solute carrier organic anion transporter family member 1C1)
- HCRTR1 (hypocretin receptor 1)
- LRRC66 (leucine rich repeat containing 66)
- LAMP3 (lysosome associated membrane protein 3)
- APOL6 (apolipoprotein L6)
- NPFF (neuropeptide FF-amide peptide precursor)
- IGFL3 (IGF like family member 3)
- ABCA12 (ATP binding cassette subfamily A member 12)
- RUFY4 (RUN and FYVE domain containing 4)
- HEY1 (hes related family bHLH transcription factor with YRPW motif 1)
- PTH2 (parathyroid hormone 2)
- SLC16A6 (solute carrier family 16 member 6)
- KIAA1614 (KIAA1614)
- SHE (Src homology 2 domain containing E)
- UBE2QL1 (ubiquitin conjugating enzyme E2 QL1)
- TNFAIP3 (TNF alpha induced protein 3)
- STOML1 (stomatin like 1)
- CA1 (carbonic anhydrase 1)
- DIO1 (iodothyronine deiodinase 1)
- TAS2R19 (taste 2 receptor member 19)
- CLEC14A (C-type lectin domain containing 14A)
- OVCH2 (ovochymase 2)
- ETV2 (ETS variant transcription factor 2)
- LYNX1 (Ly6/neurotoxin 1)
- POSTN (periostin)
- BTBD19 (BTB domain containing 19)
- WDR87 (WD repeat domain 87)
- PARP3 (poly(ADP-ribose) polymerase family member 3)
- ST6GALNAC1 (ST6 N-acetylgalactosaminide alpha-2,6-sialyltransferase 1)
- ALDH3B1 (aldehyde dehydrogenase 3 family member B1)
- C22orf42 (chromosome 22 open reading frame 42)
- GDA (guanine deaminase)
- C3orf80 (chromosome 3 open reading frame 80)
- MISP3 (MISP family member 3)
- MRPL14 (mitochondrial ribosomal protein L14)
- CPHXL2 (cytoplasmic polyadenylated homeobox like 2)
- CRYBA4 (crystallin beta A4)
- ZFP28 (ZFP28 zinc finger protein)
- VWF (von Willebrand factor)
- SPINK9 (serine peptidase inhibitor Kazal type 9)
- FCRLB (Fc receptor like B)
- PLN (phospholamban)
- TERB1 (telomere repeat binding bouquet formation protein 1)
- NAPSA (napsin A aspartic peptidase)
- CPED1 (cadherin like and PC-esterase domain containing 1)
- CBLIF (cobalamin binding intrinsic factor)
- PCDHA4 (protocadherin alpha 4)
- GPAT3 (glycerol-3-phosphate acyltransferase 3)
- CASQ2 (calsequestrin 2)
- KLF4 (KLF transcription factor 4)
- RPL3 (ribosomal protein L3)
- ZBED3 (zinc finger BED-type containing 3)
- CDC42 (cell division cycle 42)
- RNASEH1 (ribonuclease H1)
- BTBD18 (BTB domain containing 18)
- ZNF222 (zinc finger protein 222)
- RPAP1 (RNA polymerase II associated protein 1)
- CCNQ (cyclin Q)
- SLC22A4 (solute carrier family 22 member 4)
- CDC6 (cell division cycle 6)
- FAABTP (fatty acid amide binding transmembrane protein)
- NTMT1 (N-terminal Xaa-Pro-Lys N-methyltransferase 1)
- ERI2 (ERI1 exoribonuclease family member 2)
- NCAPG (non-SMC condensin I complex subunit G)
- LCA5L (lebercilin LCA5 like)
- UBE2M (ubiquitin conjugating enzyme E2 M)
- TMEM190 (transmembrane protein 190)
- SLC26A4 (solute carrier family 26 member 4)
- THOC6 (THO complex subunit 6)
- SAMHD1 (SAM and HD domain containing deoxynucleoside triphosphate triphosphohydrolase 1)
- SNRPC (small nuclear ribonucleoprotein polypeptide C)
- TMEM242 (transmembrane protein 242)
- FAM111A (FAM111 trypsin like peptidase A)
- RPL26 (ribosomal protein L26)
- UXS1 (UDP-glucuronate decarboxylase 1)
- TMSB10 (thymosin beta 10)
- ZNF419 (zinc finger protein 419)
- PSMD8 (proteasome 26S subunit, non-ATPase 8)
- PPP1R36 (protein phosphatase 1 regulatory subunit 36)
- ANKRD52 (ankyrin repeat domain 52)
- MAGOH (mago homolog, exon junction complex subunit)
- RAD21 (RAD21 cohesin complex component)
- CCDC159 (coiled-coil domain containing 159)
- FBXO6 (F-box protein 6)
- EIF3H (eukaryotic translation initiation factor 3 subunit H)
- C19orf81 (chromosome 19 open reading frame 81)
- GOLGA5 (golgin A5)
- ARHGAP45 (Rho GTPase activating protein 45)
- TTC33 (tetratricopeptide repeat domain 33)
- CXCL17 (C-X-C motif chemokine ligand 17)
- TLR5 (toll like receptor 5)
- SULT2B1 (sulfotransferase family 2B member 1)
- NT5E (5'-nucleotidase ecto)
- TMEM61 (transmembrane protein 61)
- SRSF2 (serine and arginine rich splicing factor 2)
- ZNF671 (zinc finger protein 671)
- UNC13D (unc-13 homolog D)
- NUDT5 (nudix hydrolase 5)
- DDX54 (DEAD-box helicase 54)
- ZNF195 (zinc finger protein 195)
- CCNH (cyclin H)
- TMEM219 (transmembrane protein 219)
- FAM194C (family with sequence similarity 194 member C)
- FAM110C (family with sequence similarity 110 member C)
- ITGB3BP (integrin subunit beta 3 binding protein)
- DNAAF9 (dynein axonemal assembly factor 9)
- DPH1 (diphthamide biosynthesis 1)
- EEF2K (eukaryotic elongation factor 2 kinase)
- RUMY4 (RUMY family member 4)
- BLOC1S2 (biogenesis of lysosomal organelles complex 1 subunit 2)
- RPS2 (ribosomal protein S2)
- SNX18 (sorting nexin 18)
- UTP18 (UTP18 small subunit processome component)
- ABCE1 (ATP binding cassette subfamily E member 1)
- UBFD1 (ubiquitin family domain containing 1)
- MRPL16 (mitochondrial ribosomal protein L16)
- ODC1 (ornithine decarboxylase 1)
- SLC9B1 (solute carrier family 9 member B1)
- RUSC1 (RUN and SH3 domain containing 1)
- FXYD6 (FXYD domain containing ion transport regulator 6)
- APBA1 (amyloid beta precursor protein binding family A member 1)
- ZNF540 (zinc finger protein 540)
- PLK2 (polo like kinase 2)
- ECE2 (endothelin converting enzyme 2)
- ZNG1B (Zn regulated GTPase metalloprotein activator 1B)
- ZC3H10 (zinc finger CCCH-type containing 10)
- ITGA5 (integrin subunit alpha 5)
- BEX3 (brain expressed X-linked 3)
- PPARGC1A (PPARG coactivator 1 alpha)
- RGS9 (regulator of G protein signaling 9)
- PGAM1 (phosphoglycerate mutase 1)
- CPEB1 (cytoplasmic polyadenylation element binding protein 1)
- UCHL1 (ubiquitin C-terminal hydrolase L1)

Gene list: SHOX
short stature homeobox. This gene belongs to the paired homeobox family and is located in the pseudoautosomal region 1 (PAR1) of X and Y chromosomes. Defects in this gene are associated with idiopathic growth retardation and in the short stature phenotype of Turner syndrome patients. This gene is highly conserved across species from mammals to fish to flies. Alternatively spliced transcript variants encoding different isoforms have been noted for this gene. [provided by RefSeq, Jul 2008] (NCBI Entrez Gene Database, 6473)
